Organism: Homo sapiens
Source: Enrichr library Sciplex Drug Perturbation Signatures 2025
Set type: genes differentially expressed after treatment with a drug or compound
Resource: https://jaspar.elixir.no/

Up-regulated or higher (498):
AAAS, AAK1, AARS1, ABCA12, ABCA5, ABCC5, ABCF2, ABHD12, ABI2, ACBD6, ACSS2, ACTN4, ADAM10, ADAMTS19, ADGRV1, AEBP2, AFDN, AKAP13, AKAP9, AMBRA1, ANKRD50, ANXA2, APPL2, ARFGEF2, ARHGAP24,
ARHGAP32, ARHGAP35, ARHGEF3, ARID2, ARID5B, ARIH2, ARL3, ARPC2, ASTN2, ASXL2, ATF7IP, ATG7, ATOSA, ATP6V1A, ATP6V1G1, ATP8B2, ATRNL1, ATRX, B4GALT1, BACE2, BAG6, BASP1, BAZ2A, BBX, BCAS3,
BCAS4, BCL2L1, BRD3, BRD7, BRWD1, BSG, CALCR, CALM2, CAMKMT, CANX, CBFA2T2, CCAR1, CCDC12, CCNI, CCSER1, CCSER2, CD63, CDC14A, CDC27, CDC42BPB, CDK19, CDPF1, CENPE, CEP192, CERCAM,
CERS2, CFAP161, CHD4, CHD6, CLDN7, CLIC4, CNNM2, CNNM4, COPS5, CPSF2, CRY1, CSDE1, CSRP1, CSTPP1, CTBP2, CTNNA1, CTNNA3, CTSD, CXXC5, CYB561, DCAF11, DCAF7, DCXR, DDAH1, DDHD1,
DEK, DENND1A, DENND4A, DHCR7, DHDDS, DIP2C, DLG1, DNAJB14, DNAJB6, DNAJC1, DNAJC8, DNASE2, DNM1L, DNMBP, DPYD, DSCAM, DSTN, EAPP, EEIG1, EIF4G3, ELF2, ELOVL6, ELP2, EPCAM, EPHA6,
ERBB4, ESR1, ESYT2, ETF1, ETV6, FAM107B, FAM13B, FAM193A, FAM234A, FAR1, FASN, FBP1, FBXW11, FDFT1, FDPS, FER, FERMT2, FGF12, FGF13, FHIT, FIGN, FLNB, FOXA1, FUT8, GAA,
GAB2, GALNT6, GALNTL6, GAN, GAPVD1, GATA3, GLTP, GMNN, GNAS, GNGT1, GNPTAB, GOLGA2, GPATCH4, GPER1, GPHN, GRHL2, GRN, GSK3B, GSPT1, GTF2A1, GULP1, H2AC6, H2AZ2, HAUS1, HDGF,
HEATR5B, HECW2, HERC4, HIBCH, HIPK1, HMGCS1, HOOK2, HS6ST3, HSBP1, HSPB1, ICA1, IDI1, IER2, IFI6, IL6ST, INSIG1, INTS3, IP6K1, JOSD2, KANTR, KAZN, KDM2B, KDM4A, KDM5B, KHDC4,
KIAA0513, KIAA0825, KIDINS220, KIF13A, KLF6, KMT2E, KRT8, KYNU, LARGE1, LARP4, LCOR, LDLR, LITAF, LLGL2, LMNA, LNPEP, LOC112694756, LRBA, LRCH3, LRP1B, LRP8, LRRC28, LRSAM1, LSR, LTAP1,
LTBP1, LUC7L3, LURAP1L, M6PR, MACC1, MACROD2, MAGT1, MALRD1, MAP3K3, MAP4K3, MAPK14, MAPK3, MAPKBP1, MARK3, MAX, MBTPS1, MCFD2, MDGA2, MDH2, MDM2, MECOM, MGST1, MKI67, MMAB, MMP12,
MMP16, MORF4L2, MPHOSPH9, MPP2, MRPL41, MSI2, MTCL2, MTMR4, MVD, MYBL2, MYH9, NAALADL2, NACC2, NBEAL1, NCAM2, NCOA3, NDUFAF6, NECAB1, NECTIN2, NEK8, NELFCD, NEMF, NHSL3, NPAS3, NPNT,
NR6A1, NRIP1, NSD2, NT5C2, OCLN, OGFOD1, OPHN1, OS9, PARD6B, PATJ, PCDHB16, PCED1B, PCNP, PCNX1, PDCD2, PDCD4, PER2, PGR, PHC3, PHF21A, PHTF2, PIK3C2A, PISD, PLCXD3, PLEKHB2,
PLOD2, PLXDC2, PMEPA1, POC1B, POGZ, PPL, PPM1D, PPM1E, PPP1CA, PPP1R12B, PPP1R13B, PPP2R5E, PPP6R3, PRDX2, PRRC2C, PRUNE1, PRUNE2, PSMA3, PSMB2, PSMD8, PTMA, PTMS, PTPN2, PTPRA, PTPRK,
PTTG1IP, PUM2, QPCTL, QPRT, QRICH1, RABEP1, RAD23B, RAD51B, RAD9A, RALGAPA1, RAMP1, RAPH1, RARS2, RB1, RBM15, RBM41, RBM47, REPS1, REV3L, RFX3, RGS6, RHEB, RHPN2, RNASEK, RNF115,
RNF168, ROCK2, RPL21, RPL23A, RPS6KA3, RTN4, RUNX1, SAMD12, SCAF11, SCAPER, SCD, SCRN1, SEC14L1, SEC16A, SEC24B, SEC63, SEMA4B, SERF2, SERPINA3, SESTD1, SETD2, SFTPA2, SFXN2, SH3BP5, SHISA9,
SHQ1, SINHCAF, SIPA1L1, SLC17A5, SLC19A2, SLC22A23, SLC25A13, SLC25A25, SLC31A1, SLC37A1, SLC38A1, SLC38A6, SLC3A2, SLC6A14, SLCO3A1, SNTB2, SNX27, SOS1, SPATS2, SPCS1, SPG11, SPINT2, SPPL2A, SPRED2, SPRING1,
SPTSSB, SQLE, SQSTM1, SREBF2, SRGAP1, SRPK1, SRSF11, SSBP1, SSH2, SSR2, ST6GALNAC2, STAMBP, STARD10, STARD13, STAT3, STK38, STRN3, STX12, SUMF1, SYMPK, SYNE2, SYT1, TACSTD2, TAF1, TAGLN2,
TBC1D2, TBC1D5, TBC1D9, TBC1D9B, TBL1X, TCAF1, TET2, TET3, TEX2, TFF1, THOC7, THSD4, TIMP3, TM9SF3, TMBIM4, TMED10, TMED8, TMEM117, TMEM165, TMEM179B, TMEM192, TMEM64, TMEM65, TMPRSS4, TMUB1,
TNPO3, TNRC18, TOM1L1, TPM4, TRAFD1, TRIM37, TRPM7, TSPAN13, TTBK2, TTC3, TUBD1, TULP4, UBA6, UBAP2L, UBE2D3, UBL4A, UBTF, UGCG, UGDH, USP32, USP34, USP42, USP47, USP54, USP9X,
VASP, VAV3, VCL, VCP, VKORC1, VMP1, VPS72, VWA8, WAC, WASL, WDR44, WDR7, WDR70, WEE1, WWOX, XIAP, YWHAZ, ZDHHC18, ZMYM4, ZMYND8, ZNF106, ZNF786, ZZZ3

Down-regulated or lower (499):
ABCC1, ABCC3, ABHD2, ACAP2, ACTG1, ADGRL1, AGAP1, AGO2, AGR2, AMZ1, ANKFY1, ANKRD11, ANKRD36C, AP3D1, APBB2, APPBP2, ARHGAP10, ARID1A, ARTN, ASH1L, ATAD2, ATP1A4, ATP5F1B, ATP8B1, BAZ1B,
BCAS1, BCL2, BDP1, BMP7, BMPR2, BRIP1, BTBD7, CACNG4, CADM1, CADPS2, CAPZB, CBX5, CCDC125, CCDC170, CCND1, CD24, CD81, CDC50A, CDK13, CDV3, CENPB, CENPP, CEP128, CERT1, CFDP1,
CHD7, CHD8, CHD9, CKAP5, CLDN3, CLIC1, CLTC, CMIP, COG5, CPT1A, CREBBP, CRIP2, CSE1L, CTNND2, CTTN, CUX1, CYRIB, DAAM1, DCBLD2, DCDC2, DDX39B, DENND4C, DEPTOR, DHX15, DIDO1,
DIS3L2, DNAAF9, DNAJC5, DNM2, DOCK1, DOCK4, DOP1B, DSG2, DSPP, DTNA, DTNB, DYNLL2, ECE1, ECPAS, ECT2, EEF1D, EIF3A, EIF3B, EIF3D, EIF3H, EIF4E, EIF5B, EIPR1, ELOF1, ENO1,
ENOSF1, ENSA, EPC1, EPHA4, ERC1, ESRP1, EXOC4, EYA2, FAF1, FAF2, FAM120B, FAM168A, FANCI, FARSB, FBXL17, FBXL18, FCHSD2, FIS1, FLNA, FMN1, FOXP1, FREM2, FZR1, G2E3, GALNS,
GALNT10, GAPDH, GAREM1, GATAD2B, GEMIN5, GEN1, GFRA1, GIPC1, GLI3, GNA14, GNAI3, GNAQ, GPATCH8, GRB2, GREB1, GSE1, GTF2IRD1, H3-3B, HDLBP, HELZ2, HIP1, HIPK2, HIVEP3, HM13, HMCN1,
HMGB1, HMGN1, HNRNPA2B1, HNRNPC, HS3ST3A1, HSP90AA1, HSP90AB1, HSP90B1, IFI27, IFITM3, IGFBP5, IMMP2L, INSR, INTS2, IQANK1, IQGAP1, IRS1, ITGB4, ITGB5, IVD, JARID2, JMJD1C, KCNK6, KDM2A, KDM3B,
KHDRBS1, KIAA1671, KIF1B, KIF3B, KRT18, KRT80, LAMA5, LANCL2, LARP1, LDLRAD4, LGR4, LPCAT1, LRIG1, LRRFIP1, LSM14A, LYPD6, MACF1, MACROD1, MAGED2, MAGI3, MAML3, MAP2K4, MAP3K2, MAP3K20, MAP4,
MAP4K5, MAPK6, MAST4, MBTD1, MED13, MEF2A, MEIS2, MGP, MINDY2, MLF2, MNAT1, MPP7, MRPL13, MRPS25, MRTFA, MTDH, MYL6, MYO10, MYO1B, MYO1E, MYO6, NAA15, NAPG, NARS2, NBPF15,
NCOA2, NCOR1, NDUFB9, NDUFS1, NFATC2, NIN, NLN, NMD3, NOL10, NOTCH2, NPEPPS, NPM1, NR2F2, NRAS, NSMCE2, NT5C3A, NT5DC1, NTN1, NUCKS1, NUFIP2, NVL, OGA, OSBPL10, OSBPL9, OXR1,
P4HB, PABPC1, PACS1, PAFAH1B1, PAPSS2, PARN, PAXBP1, PBX1, PCBP3, PCMT1, PCNX2, PDK3, PDLIM5, PDS5A, PDSS1, PDXK, PFN1, PHACTR2, PHF14, PICALM, PIEZO1, PIK3CB, PIK3R1, PIP4K2A, PITPNA,
PITPNB, PKN1, PKP4, PLCB1, PLEC, PLEKHA5, PLEKHA6, POTEF, PPA2, PPCDC, PPM1G, PPP2R2A, PPP2R5C, PPP3CB, PPP4R3A, PPP6R2, PRAG1, PREX1, PRICKLE2, PRKAR2A, PRKCE, PRKCI, PRKDC, PRR11, PRRC2B,
PSMA5, PSMA7, PSMC5, PSMD5, PSMD6, PTBP3, PTGES3, PTK2, PTPN3, PTPRF, PTRH2, QTMAN, RAB11FIP3, RAB21, RAB22A, RAB2A, RAB31, RABGEF1, RACK1, RAD21, RALY, RANBP17, RAPGEF1, RAPGEFL1, RBBP5,
RBL1, RBM39, RC3H2, RCL1, RERG, RGS12, RMND1, RNASE1, RNASE3, RNF213, ROCK1, RORA, RPL10A, RPL11, RPL12, RPL13A, RPL15, RPL28, RPL3, RPL30, RPL34, RPL35A, RPL37A, RPL39, RPL6,
RPLP0, RPLP1, RPLP2, RPN1, RPS11, RPS12, RPS15A, RPS16, RPS18, RPS2, RPS29, RPS3, RPS6, RPS8, RREB1, RSF1, RSRC1, SACK1B, SASH1, SCAI, SCAMP2, SCARB2, SCLT1, SCUBE2, SEC11A,
SEC31A, SEC61A1, SEMA3C, SENP5, SENP6, SEPTIN9, SERBP1, SERINC1, SETX, SIDT1, SIL1, SKA2, SKIL, SLC35E1, SLC39A11, SLC43A2, SLC4A7, SLC7A2, SLF2, SLMAP, SMC4, SMG1, SMIM14, SMIM44, SMURF1,
SNX29, SNX4, SOD2, SON, SPATA17, SPATS2L, SPPL3, SPTBN2, SPTLC2, SRRM1, SRRM2, SRSF4, STK10, STX8, SUCLG2, SULF2, SUPT16H, SUPT6H, SVIL, SYTL2, TAC4, TACC1, TAF15, TAF3, TAF7,
TANC2, TATDN1, TBC1D22A, TBCD, TCERG1, TCF7L2, TENM3, TFDP2, TGFB2, THADA, THRB, TIAM1, TIAM2, TMBIM6, TMCC1, TMEM120B, TMEM131, TMEM131L, TMEM150C, TMEM164, TMEM245, TMOD3, TMPO, TMSB10, TNK2,
TNRC6A, TOM1L2, TOP1, TPD52, TPM3, TPST1, TPT1, TRIM25, TRIM27, TRIO, TRIP11, TSEN2, UBB, UBE3C, UBR2, UBR5, UGGT1, UIMC1, UNC13B, USP14, USP8, UTRN, VAPB, VSIG10, WDR4,
WWC1, XBP1, XPO1, XPO4, XPR1, XRCC6, YWHAB, ZBTB4, ZC3H13, ZFAND3, ZFHX3, ZFP36L2, ZKSCAN1, ZMYM2, ZNF148, ZNF217, ZNF586, ZNF638, ZNF791, ZNRF1, ZNRF3, ZSCAN5A, ZSWIM5, ZSWIM6

Gene list: MCF7 UNC0631 1ΜM 24H
